Organism: Homo sapiens
Source: Harmonizome dataset CM4AI KOLF21J CRISPRi Gene Perturbation Atlas
Set type: gene perturbation
Association: gene-gene perturbation associations by differential expression of gene A following perturbation of gene B
Measurement: gene expression by RNA-seq

Increased expression (241):
ERVFRD-1, STING1, PTH2, DUXB, PTPN7, VAV1, ANKRD2, CD8B, SSTR1, OR52E5, FGF10, TM4SF1, TOPAZ1, PLA1A, KCNK7, CYP2C18, FIBIN, OR2A14, ALKAL1, GUCY2D, ATOH8, TM4SF19, SMPD3, NPY2R, SLC22A9,
SERTM2, BSX, ITGA8, ZG16B, DNAJC5B, AKR7L, CPB1, CLEC12B, CD6, TRIM42, TEX101, PCDHB11, TMEM95, FAM187B, PCDHA3, HABP2, RAET1E, NPIPA8, TMPRSS13, PGAM4, CELA3B, FAM156B, SLC15A5, GFI1, TRPV5,
GJB4, CDKN2B, TMEM72, REN, CCL5, TBX15, SOX14, PTGER3, ARRDC5, UMODL1, MILR1, ARSF, CLEC3A, FAM90A12, CGB3, RTL9, CCN6, PMIS2, EIF2S3B, SULT1B1, PTH1R, ST6GALNAC2, SRGN, PROZ, MPIG6B,
UPK3BL1, SPMIP1, SMIM32, SMIM42, DAAM2-AS1, ADAMTSL4-AS2, LOC124902436, H4C12, SMIM35, GARIN6, CBY2, TREX2, FOXC2, OR2L2, CFAP45, SH3TC2, COXFA4L2, AWAT1, CACNA1S, LRIT3, ANXA13, GAST, IL31RA, CCR8, NR0B1,
MYPN, WNT16, OR51M1, IMPG1, ABCA9, GATA6, PRDM7, PABPC1L2A, TIMD4, C9, BBS9, MCIDAS, POU2AF1, ENTPD8, TTC9B, WNT7B, WNT7A, DHH, RNF225, CHRNA1, NPBWR1, SULT2A1, GML, CABP2, FNDC1,
SUPT20HL1, POF1B, FATE1, SPANXC, SPATA31A1, ANKRD63, SLC4A1, NT5DC4, ACSBG2, LAMB3, LMX1A, CCDC70, MB, GOLGA8J, LRRC24, LY6G6C, FOXS1, GAS2L2, NKX6-1, NXF2B, FCRL4, SYNGR4, TSPAN16, PRSS33, NCR3,
SLC38A8, SH2D1A, GCGR, ART1, EPYC, NMUR2, APOL3, MAGEB17, C1GALT1C1L, ELANE, PRSS55, MISP, HEPN1, ADH7, TDO2, FCN1, RNASE6, KRT14, NUTM2D, ARSH, SPACA5, MUC5AC, NPC1L1, CLEC2A, ZAP70,
BTBD19, FRMD6, ZNF778, KIAA0825, ZNF580, GDF15, IL17D, C17orf100, GAB2, EPB41L5, CATSPERD, TNIP2, GRAMD1C, CHST9, UTF1, RDH11, GPCPD1, ZNF83, BAD, LYPD5, SPOUT1, KIF5A, MS4A15, CETN3, MDM2,
DENND2A, CTNNA3, RAG1, TMEM176B, CRISPLD1, SAMD3, GABRR3, RSPO2, CCDC9, INPPL1, YOD1, FDXR, ADCY8, NUP37, PPAN, ZNF568, DPRX, CALHM2, BRICD5, MAP6, GJD3, PFN4, SPACA9, THOC2, NPSR1,
TRIM38, PPFIA2, RAB3GAP2, ZNG1C, TBCCD1, NFX1, CPNE4, SCYL1, SYAP1, CDH13, NUP210L, NDUFA9, SPAG1, YAE1, SULT1C4, TUBA4A

Decreased expression (122):
KCNG2 ASB14 GPRC6A ZNF444 ZC3HAV1L LMBRD1 PNCK SND1 ARSI MTMR4 TMIE AKR1D1 DNAI2 FPR3 PIGG SOX18 SKOR2 PSMA8 LRRC63 CRYGN MYOM3 IL18R1 JAML MUSK NR1I3
IL19 LRRC73 ZNF575 FAM177B PHOX2A LTAP1 ETV3L SLC2A2 PLN UBE2E1 TMCO4 RASGRP3 CHST7 EMX1 CDC37 SNX13 NR6A1 GEN1 KRT10 ITPK1 CTF1 TFCP2 GTF2IRD2 SDC3 EEF1A1
ZDHHC4 WDR89 ORC3 MAGI1 SON ALDH1B1 CRHR2 ARSK ZIC2 MT2A MN1 PIP5K1B VASH1 PMP22 RGS20 TXNRD1 CLASP2 NDUFC1 ATF2 H4C1 TBCD TP53INP2 WDR59 CCNJL CIITA
SMTNL1 TGM2 EFHD2 HNRNPAB SPTSSA ANKRD49 ENPP3 SLC35A4 SPATA20 SLC39A13 YY1 IQCC GBA2 NTF4 COX16 AHI1 ATMIN ACVR2A DDX5 SYNE2 CRACR2B JSRP1 SLC67A2 PSME3 ZNF628
ODC1 CNTNAP1 KCTD13 MPDZ PTPRF ZNF740 DISP1 DCAF17 FBN3 ITPKB PPP4R3B ATP5MK KMT2A DCXR TMEM74 FSCN3 AP1B1 C11orf96 B2M PSEN2 BRD7 ZNF157

Gene list: CNOT2
CCR4-NOT transcription complex, subunit 2. This gene encodes a subunit of the multi-component CCR4-NOT complex. The CCR4-NOT complex regulates mRNA synthesis and degradation and is also thought to be involved in mRNA splicing, transport and localization. The encoded protein interacts with histone deacetylases and functions as a repressor of polymerase II transcription. Alternatively spliced transcript variants have been observed for this gene. [provided by RefSeq, Dec 2010] (NCBI Entrez Gene Database, 4848)
